Set: Dmd Deficiency mouse GSE897 sample 908
Species: Mus musculus
Database: Enrichr library Gene Perturbations from GEO
Study: GSE897
Set type: genes differentially expressed after knockdown, knockout, mutation or overexpression of the named gene
Resource: http://www.ncbi.nlm.nih.gov/geo/

Up-regulated or higher (364):
1110004F10Rik, 2210419D22Rik, 2610042L04Rik, Aamdc, Abcd3, Acaa2, Acta2, Actc1, Actg1, Actn3, Actr3, Acyp1, Ahnak, Aimp2, Ak1, Akirin2, Akr1a1, Aldoa, Amot, Anapc5, Angptl2, Ank1, Ankrd1, Ankrd28, Anp32b,
Anxa11, Anxa2, Ap4s1, Aplp2, Arfgap2, Arl6ip5, Arpc2, Atl2, Atp1b3, Atp5f1e, Atp5po, Atp6v0c, Atp6v1d, Atp6v1g1, Azin1, B2m, Bgn, Bhlhe40, Bmi1, Brk1, Bsg, Ca3, Cacng1, Calm1, Calm2,
Capns1, Capza2, Casq1, Cav3, Cavin1, Cbfb, Cd164, Cd24a, Cd63, Cd74, Cd9, Cd93, Cdh5, Cdkn1c, Cfl2, Chrnb1, Cib2, Cited2, Ckm, Cltc, Clu, Cmbl, Cnbp, Cnn3, Col15a1,
Col1a1, Col1a2, Col3a1, Col4a1, Col4a2, Col5a1, Col5a2, Col6a1, Col6a2, Col6a3, Coq9, Cox5b, Cox6a1, Cpe, Cpt1a, Cript, Csde1, Csnk1a1, Cst3, Cstb, Ctdsp2, Ctss, Cul2, Dcn, Ddb1,
Ddx5, Dnaaf10, Dstn, Dusp1, Dynll1, Eef1a1, Eif1b, Eif2s3x, Eif3c, Eif3g, Eif3j1, Eif3m, Eif4a2, Eln, Elob, Emp1, Eno1b, Eno3, Fam120a, Fkbp9, Fth1, Fto, Gamt, Gas1, Gatm,
Gm11353, Gm11847, Gm15772, GM19558, GM20341, Gm6570, Gnai2, Gnas, Gorasp2, Gpam, Gpd1, Gpi1, Gsk3a, Gstp1, H2-K1, H2az1, H3f3a, H3f3b, H6pd, Hdlbp, Hif1a, Hmgn1, Hspb2, Hsph1, Ifitm3,
Igf2, Itgb1, Itm2a, Itm2b, Jak1, Jtb, Jund, Klf6, Kmt5a, Kpna3, Lamtor4, Laptm4a, Larp4b, Ldha, Lgals1, Lgmn, Lmo7, Lpp, Lum, Ly6a, Ly6e, Lyz2, Maged2, Mapk6, Marchf6,
Marcks, Mcrip1, Mef2d, Mff, Mir686, Mlf1, Morf4l1, Morf4l2, Pfn2, Mrfap1, Mrpl23, Mrpl52, Msn, Msrb1, Mt2, Myadm, Myf6, Myh1, Myh3, Myh4, Myl1, Myl4, Mylpf, Myom1, Myom2,
Myoz1, Ndfip1, Ndufa2, Ndufb3, Ndufs2, Ndufs3, Nek7, Nipsnap2, Nop10, Nras, Nrep, Nsa2, Nutf2, Paip2, Pcbp1, Pdha1, Pdk4, Pdlim3, Pgam2, Pgk1, Pgm2, Phkg1, Pip4p2, Pkig, Pkm,
Plekhb2, Plp2, Plpp1, Polr2l, Pomp, Postn, Ppia, Ppic, Ppp3ca, Ppp3r1, Prdx1, Prkar1a, Prnp, Prss23, Psma2, Psma3, Psma6, Psmb5, Psmb7, Psmc6, Psmd12, Psmd6, Psmd7, Psme4, Ptp4a2,
Pvalb, Pmp22, Pygm, Rab18, Rab5a, Rac1, Rbbp7, Rbm3, Rdx, Reep1, Rhob, Rhoq, Rnf11, Rnf141, Rpl19, Rpl22l1, Rpl27a-ps4, Rpl3, Rpl34, Rpl41, Rplp1, Rps15a, Rps23, Rps26, Rps27a,
Rps27rt, Rps28, Rps5, Rps7, Rraga, Rsrp1, Rtn4, Ryr1, S100a11, S100a13, S100a4, S100a6, Sar1b, Scamp1, Schip1, Scn1b, Selenof, Selenot, Septin7, Serp1, Serpinb6a, Serpinh1, Sgk1, Sh3bgr, Slc12a2,
Slc25a11, Mup1, Slc37a4, Slc38a4, Smad1, Snx3, Snx6, Sparc, Sqstm1, Srpra, Srsf2, Srsf5, Sspn, Stbd1, Strap, Strn3, Sucla2, Suclg1, Sumo1, Sumo3, Sun2, Sypl1, Tab2, Tef, Timm23,
Tmem109, Tmem119, Tmod3, Tmsb10, Tmsb4x, Tnnc2, Tnnt3, Tob1, Tpi1, Tradd, Trp53inp2, Tsc22d1, Tspan7, Tuba1a, Tuba1c, Tubb6, Txn1, Txnrd3, Ubb, Ube2g1, Ube2l3, Ube2r2, Ubl3, Ubl5, Uqcr10,
Uqcrc2, Vamp8, Vapa, Vbp1, Vcl, Wsb2, Xpr1, Ybx1, Ybx3, Yipf4, Ywhah, Zfand5, Zfand6, Zfp644

Down-regulated or lower (236):
Smyd1, Dctn3, Ghitm, Rps3, Mrpl30, Ppm1b, Nudt4, Cox7a1, Tango2, Atp6v0b, Ndufc1, Fhl1, Hipk3, H3c14, Atp5f1a, Atp2a2, Etfb, Atf5, Fabp3, Ivd, Ube2m, Bnip3, Inmt, Hrc, Gapdh,
Actb, Tnnc1, Etfa, Phlda3, Sdhc, Rpl37a, Lamp1, Ndufv1, Uqcrb, Dvl1, Zfp106, Gys1, Slc25a20, Uqcr11, Ubc, Rps18-ps6, Ramp1, Mtfr1l, Ctsd, St3gal5, Atp5pf, Aldh2, Cacna1s, Adipoq, Slc27a1,
Alas1, Sdhb, Rps2, Cox6a2, Rps16-ps2, Hspa1l, Pxmp2, Erdr1x, Stk40, Gtf2i, Atp5mk, Rnf10, Uqcrc1, Sorbs1, Inppl1, Eef1a2, Tle5, Rps11, Rgs5, Oaz2, H1f2, Gcsh, Rpl37, Plin4, Hba-a2,
Esrra, Cox8b, Mfn1, Rabac1, H2-K2, Kcnj11, Xirp1, Rps3a1, Tnnt1, Akap1, Ndufb9, Ndufa8, Mef2c, Fmod, Tpt1, Atp5f1c, Vegfb, Sprr1b, Bckdha, Mgst1, Rps24, Phpt1, Acta1, Ndufab1, Pcp4l1,
Hspa8, Mknk2, Golga4, Usp24, Ly6c1, Fkbp5, Bckdk, Fxyd1, Ckmt2, Myl3, Micos10, Rhou, Egln1, Mb, Ndufb6, Tnni1, Atp5mj, Hadh, Rps6, Eif1, Cebpb, Ankrd2, Ndufb5, Twf2, Mfge8,
Chchd3, Acss1, Plk3, Klf9, Prkar2a, Ube2b, Echs1, Pnpla2, Hbb-b2, Pim3, Rtn2, Cyc1, Rpl10, Ndufv3, Ptp4a3, Cox6c, Anxa6, Myl12b, Etfdh, Slc25a4, Gsto1, Slc6a6, Nrdc, Ndufa11, Rpl13,
Rbm38, Hba-a1, Rpl8, Cfd, Prdx6b, Zfp703, Gm10221, Mgst3, Ldhb, Trak2, Gsn, Fkbp8, Atp1a1, Ddit4, Aox1, Gng5, Rpl28, Nfix, Lpl, Nrap, Svil, Fmc1, Hadhb, Oxct1, Ilrun,
Ndufb2, Hspa1a, Adss1, Ppp1r3c, Ndufb8, Eci1, Tpm2, Dlst, Cct7, Uqcrh, Slc2a4, Wfs1, Ndufb10, Pla2g12a, Idh2, Ldb3, Tmem259, Art1, Tpm3, Cab39, Gabarapl1, Chchd10, Retreg1, Scd1, Atp1a2,
Bag3, Inpp5a, Pde4dip, Cox7c, Nfe2l1, Cystm1, Acadm, Phyh, Mapkapk2, Dnajb4, Prdx5, Ech1, Csrp3, Gpx3, Ndrg2, Pttg1, Abcc9, Cog6, Fzd9, Epas1, Rplp0, Hdac5, Hbb-b1, Phb2, Pdlim1,
Nnt, Eef2, Coq10a, Myl2, BC094435, Ndufa13, Uqcrq, Fastk, Tfrc, Kcna7, Myh7
